# Guanethidine-132 mg/kg in CMC-Rat-Heart-3d

Organism: Rattus norvegicus
Source: Enrichr library DrugMatrix
Set type: genes differentially expressed in rat or human cells and tissues after a compound
Resource: https://ntp.niehs.nih.gov/drugmatrix/

Up-regulated or higher (326):
Ugp2, Hsbp1, Mybpc3, Hddc3, Hcfc1r1, Herpud1, Rps20, Rexo4, Dync1li2, Fmc1, Sec11c, Lamtor2, Itgb1bp2, Dgat1, Wdr83os, Micos10, Rab5if, Eef2, Lcp1, Tagln2, Ndufa10l1, Pyroxd2, Ldaf1, Plaat3, Icam2,
Idh3a, Adsl, Unc119, Pdlim1, Rpl29, Rps17, Cmbl, Tarbp2, Dram2, Cd63, Pmpca, Rpl35a, Ptcd3, Cox6a2, Ywhah, Mrpl42, Prdx1, Eif2s1, Rps6, Pxmp2, Plin3, Rps11, Coq3, Rexo2, Mrps35,
Clic5, Cdc50a, Hprt1, Dnaja2, P4hb, Pnpla2, Uqcc2, Stmp1, Mrpl32, RGD1563521, Echs1, Psma4, Vps25, Kgd4, Pdk2, Ndufb7, Sdf4, Ssr3, Bhlhe41, Gbe1, Ngdn, Wdr18, Eci3, RGD1565889, Cmpk1,
Adamtsl4, Clpp, Rps8, Tceal9, Gpihbp1, Crat, Ndufs7, Coq10a, Dhdds, Cox18, Fam111a, C1qbp, Fam162a, Mtch2, Acox1, Zfand6, Trim72, Lamtor4, Vdac2, Nnt, Mrpl30, Fam76a, Sparcl1, Esd, Gipc2,
Cxcl11, Etfb, Cox17, Mpc1, Psmd12, Psmc2, Tpd52l1, Bckdhb, Ndufa3, Mgp, Tbca, Slc25a3, Rsl1d1, Ostf1, Cd74, Dhrs7c, Atp5f1c, Emc2, Pdk1, Hopx, Selenom, Use1, Prph, Cox8b, Myh9,
Dlat, Usp2, Coq5, Schip1, Acat1, Apoo, Fgf9, Bckdk, Cops9, Atp5mc3, Usp14, Gstp1, Mmp14, Alkbh3, Park7, Hadh, Vdac3, Rpl32, Dmac1, Mtx2, Myl3, Slc25a20, Cdv3l1, Ltap1, Hypk,
Acot13, Hdip1, Plpbp, Chpt1, Mcee, Anxa5, Ramp2, Sdcbp, Nptn, Scn1b, Cpt1b, Gdi2, Bola3, Tubb4b, Bola1, LOC364802, Pecr, Wsb2, Tmem82, Gatad2b, Eif3g, Serf2, Ap2m1, Rapgef5, C1h11orf58,
Ola1, Bag1, Mdh2, Dnajb9, Cisd3, Gclm, Cfl1, Penk, Mrpl41, Nr1d2, Acadvl, Mfge8, Rbm18, Rack1, Nme2, Sgta, Dnajc8, Phb2, Tmed2, Dnpep, Rpsa, Nomo1, Eif3h, RGD1564906, Arl6ip5,
Rpl10a, Gpcpd1, Cstb, Trnt1, Mif, Acadl, Dusp11, Cuta, Scoc, Me1, Btf3, Acss2, Tceal8, Dnlz, Kars1, Eef1b2, Dgat2, Fastkd2, Eif5, Atp5po, Ccl5, Mrps14, Lamp1, Cidea, Lias,
Pde4dip, Sdhd, Akr1b1, Zfp36l2, Plpp7, Mrps24, Tpm1, Churc1, Rps3a, Alas1, Atp5f1a, Tmem126a, Emc3, Pdp1, Ak3, Dcph1, Nrep, Decr1, Anapc11, Septin2, Lamtor1, Mrpl18, Prpsap2, Ncdn, Dpagt1,
Chchd3, Phlda1, C20h6orf136, Rangrf, Sertad1, Pdcd6, Arl8b, Xpo1, Psmb4, Pln, Hspb7, Ndufa5, Tmod1, Clybl, Eef1g, Hspa8, Psma5, Rps19, LOC100910558, Ttc1, Prkar1a, Kdelr1, Slc4a1ap, Ephx1, Sdhb,
Prdx2, Trappc2l, Vkorc1, Sesn1, Tgoln2, RT1-DMb, Timm8a1, Mrps18b, Vrk3, Tsen15, Hspb8, Timm17a, Rps15, Atp5mf, Hsd17b10, Cpt2, Mrps25, Pdlim4, Chkb, Ndufs2, Snx33, Cycs, Grpel1, Anp32a, Rpl10,
Rps10, Got2, Bri3, Adprhl1, Per1, Snw1, Cmc1, Psmd11, Mfn1, Npc2, Cox7b, Mrps23, Phldb1, Ldhb, Bzw2, Pabir1, Tnni3, Id3, Cox5a, Hadhb, Tpt1, Mrps9, Rnaset2, Nlgn2, Ccng1,
Pik3ip1

Down-regulated or lower (274):
Acaa2 Acadm Acsl3 Acta1 Actn2 Actr10 Adam15 Afg3l2 Agl Agrn Ahdc1 Akt1 Akt2 Alad Alpk3 Amfr Ankrd10 Ankrd9 Anp32e Araf Arhgap21 Arl2bp Armcx3 Atp1b1 Atp2b1
Atp5mc1 Atp5mc2 Atp5pb Atp6v1a Baat Baiap2 Banf1 Bmal1 Btbd1 Btg2 C13h1orf115 C17h6orf62-ps1 Ca3 Calm2 Casq1 Cav1 Cavin1 Cavin3 Ccdc47 Ccn2 Ccni Cdc42 Cdkn1a Cebpd Cggbp1
Chst10 Ciapin1 Ckm Clcc1 Clic2 Clpx Coa5 Col4a1 Col4a5 Col5a1 Col5a3 Col6a3 Cox10 Cpd Csde1 Csrp3 Daam1 Dab2ip Dcn Ddi2 Ddx6 Dennd5a Dlc1 Dmac2 Dnaaf9
Doc2g Dot1l Dsp Dusp8 Dynll1 Dyrk2 Efr3a Ehd2 Eif4a1 Eif5b-ps1 Eln Emc6 Faap24 Fat1 Fblim1 Fermt2 Fgl2 Fhl1 Fhl2 Flna Fos G0s2 Gask1b Gda Gja1
Glod5 Gnb1 Gpc1 Gpx3 Gsta2 Hacd2 Hand1 Hectd1 Hhatl Hip1r Hltf Hmgn3 Hnrnpa1 Hnrnpk Hrc Hrg Hspb6 Htra3 Ibsp Idh3g Igfbp3 Igfbp5 Immt Inha Irf2bpl
Irf7 Irf9 Itm2c Jup Kank1 Kansl2 Kat2b Kcnk3 Klf4 Klhl41 Kmt2b Larp4b Ldb3 Ldha Ldhal1 Lmcd1 LOC120101643 LOC685548 LOC690109 Map2k1 Mapk6 Marcks Me3 Mef2a Mfap5
Mgat3 Miga2 Mims1 Mpnd Mrfap1 Mrps27 Mxd4 Myadm Myh11 Nap1l4 Napa Ndufb11 Ndufb5 Ndufb8 Ndufv2 Nedd8 Nipsnap1 Nrbp2 Obscn Pacc1 Pacsin2 Pacsin3 Palm2akap2 Pdlim3 Pgam1
Pgk1 Phospho1 Pkdcc Pklr Pkp2 Pla2g5 Plat Plekhf1 Pmvk Pnrc1 Popdc2 Postn Ppif Ppp1r14c Ppp1r18 Ppp1r3c Ppp2ca Prp2 Prr13 Psmb7 Ptpn11 Pts Rab11fip5 Raly Rd3l
Rhot1 Rmnd5a Rnf114 Rock2 Rpl6 Rpp14 Rrad Rraga RT1-Da Rtl8a Rtn1 Rxrg Scn7a Sert1 Sh3bgr Shb Sirt5 Slain2 Slc35f5 Slc38a2 Slc4a3 Sln Smad5 Smpd1 Snn
Sorbs1 Sorbs2 Sparc St3gal5 Stat3 Sub1 Dst Tacr1 Tagln Tcf4 Tfrc Tgm2 Tjp1 Tle5 Tmem134 Tmem14c Tmem256 Tmem38a Tmpo Tnfrsf12a Tnks2 Tnni3k Tns1 Tpm2 Tppp3
Tprg1l Trim2 Trim5 Trim63 Tsc22d4 Tuba1b Uba2 Ube2g2 Ube2j2 Ucp1 Ucp2 Uqcrc2 Uqcrh Uxt Vegfa Vps11 Vps51 Wbp1l Xirp1 Ybx1 Ybx3 Zeb1 Zfp219 Zfp36l1
